Gene set: CPC020 HT29 6H-paroxetine-10.0
Species: Homo sapiens
Database: Enrichr library LINCS L1000 Chem Pert
Set type: genes differentially expressed after treatment with a drug or compound
Resource: https://clue.io/

Up-regulated or higher (37):
- ACSF2 (acyl-CoA synthetase family member 2)
- ARHGAP28 (Rho GTPase activating protein 28)
- BTF3P11 (basic transcription factor 3 pseudogene 11)
- CBFA2T2 (CBFA2/RUNX1 partner transcriptional co-repressor 2)
- CEP68 (centrosomal protein 68)
- CLCN7 (Cl-/H+ antiporter 7)
- CLU (clusterin)
- DLEC1 (DLEC1 cilia and flagella associated protein)
- DLGAP4 (DLG associated protein 4)
- DSG2 (desmoglein 2)
- EI24 (EI24 autophagy associated transmembrane protein)
- ENSA (endosulfine alpha)
- ETV2 (ETS variant transcription factor 2)
- FAM234B (family with sequence similarity 234 member B)
- HTR5A (5-hydroxytryptamine receptor 5A)
- IL16 (interleukin 16)
- INF2 (inverted formin 2)
- ING1 (inhibitor of growth family member 1)
- ITGB3 (integrin subunit beta 3)
- ITGB4 (integrin subunit beta 4)
- KATNA1 (katanin catalytic subunit A1)
- KCND3 (potassium voltage-gated channel subfamily D member 3)
- KRT31 (keratin 31)
- MEIS3P1 (Meis homeobox 3 pseudogene 1)
- MIA2 (MIA SH3 domain ER export factor 2)
- MSX1 (msh homeobox 1)
- MTMR7 (myotubularin related protein 7)
- NBR1 (NBR1 autophagy cargo receptor)
- NOTCH1 (notch receptor 1)
- NR2F6 (nuclear receptor subfamily 2 group F member 6)
- PKIG (cAMP-dependent protein kinase inhibitor gamma)
- PLEKHH3 (pleckstrin homology, MyTH4 and FERM domain containing H3)
- PMPCA (peptidase, mitochondrial processing subunit alpha)
- PPWD1 (peptidylprolyl isomerase domain and WD repeat containing 1)
- ST3GAL6 (ST3 beta-galactoside alpha-2,3-sialyltransferase 6)
- TBX10 (T-box transcription factor 10)
- ZWINT (ZW10 interacting kinetochore protein)

Down-regulated or lower (22):
ACTL8, ADCYAP1, AFF1, ALDOB, ARHGAP35, ARPP19, ATP6V0C, AURKA, CACNB1, CAPRIN2, CASKIN2, CCDC81, CCNC, CENPS, CEP97, CFH, CLN3, CNTNAP1, GATA4, NMT1, REX1BD, TOR1A
